Perturbed factor: Dnmt3b (DataSet_11_338)
Species: Mus musculus
Database: KnockTF
Method: differential expression after knockdown or knockout of a transcription factor or cofactor; direction is not given

Most changed genes, in the source's order (200):
I830077J02Rik, Rnaset2b, H2-Q2, Kremen2, Ly6a, Egfem1, Nlrp12, S100a9, Myadml2, Pcdha10, Vip, Prss43, Gm3646, C7, Cd19, Apoa1, Ly6g6f, Ptk6, Zfp488, Insm1, Mir1a-1, Gm3336, Treh, Oas2, Spint4,
Ppp3r2, Cckbr, Cacna1f, Cd200r3, Tdrd6, Sox3, Pnma3, Gm11437, Nanp, Gm9961, Ldlrad1, Foxe1, H2-T5, Mir673, 1700028B04Rik, Cntn5, Dynlt1a, 1700030M09Rik, Tmem130, 4933402N03Rik, Ceacam16, Krt27, Nr2e1, Cxcl13, Lypd6b,
F11, Ccdc33, Tex19.1, Tex19.2, Lrrc18, Mybph, Rnf183, Tmem132b, Ciroz, Mageb3, Vax2os, 2410003L11Rik, Gm11351, 4933417O13Rik, Sprr2f, Hkdc1, Npy6r, Yipf7, Susd5, Foxh1, H2-K2, Clec2g, Itih3, Glra4, Gprc6a,
Nkx3-1, Cacna1i, Cyp4f41-ps, Slco6d1, Elf5, Nek11, Npffr2, Nme8, Prdm14, Psapl1, Krt13, Neurog1, Agtr1b, Qrfpr, Tssk5, 4921509C19Rik, Krt2, Mir486, Gm10714, Mir223hg, Glt6d2, Gm14204, 2310020H05Rik, Wbscr25, Ckmt2,
Zp1, Tnfrsf9, Sprr2g, Arr3, Il10ra, Ttr, Ankrd34b, Mael, Thrsp, Pinlyp, Itk, Cpb2, Cma1, Lao1, Prap1, Tfap2b, Meig1, Lelp1, Slc10a4, Ppm1n, Klk7, Gata1, Atp4b, Gm5134, Ccr7,
Mmd2, Tekt3, Slc5a10, Pcdhb12, Adam30, Nkx2-6, Hs3st2, Zfp474, Prss38, Epx, Cd8b1, Abca15, Tcp10b, 1600029O15Rik, Fbxw20, Lactbl1, Mir1198, Gm13315, 2810471M01Rik, 3110082J24Rik, Six3os1, Cyp2d10, Vmn2r66, Dcpp2, Sypl2,
Lbp, Ccl12, Best1, Slfnl1, Psca, Cxcl11, Madcam1, Spmip3, Mak, Aqp8, Sox10, Rbp3, Fcgbp, Catsper4, Cngb3, Irgc, Lhfpl5, Ascl4, Hopx, Marco, Lrtm1, Nkx3-2, Slc1a7, Hoxa7, Foxd1,
Pou3f2, Adamts18, Acp3, Tcl1b5, Pax5, Gip, Oc90, Fcrl2, Vtn, Il20ra, Fbp2, Rgr, Trim52, Wbp2nl, Clpsl2, Cplx4, Mbl2, Cdhr5, Myo3a, Gpr37l1, Cimip2a, Hemgn, Sh3gl2, Hpd, Fezf1
